LJP008 HA1E 24H-(+)-JQ1-0.12
Homo sapiens, Enrichr library LINCS L1000 Chem Pert

Set type: genes differentially expressed after treatment with a drug or compound
Resource: https://clue.io/

Up-regulated or higher (61):
ACACB, ADGRG2, ADH1B, AMFR, ANKRD11, AREG, ATF3, BBLN, BTG2, CCNG2, CD24, CD36, CES1, COL21A1, COL4A5, DAG1, DAPK1, DDIT4, DUOX2, DUSP10, EFHC1, FABP4, FBLN1, FGFR2, GEM,
GSTM3, GSTZ1, H1-2, H2AC6, H2BC12, HEBP1, HOXA10, HOXA5, ID1, ISYNA1, KIF2C, LAPTM4B, NID1, NPTX2, NPY1R, PEG10, PLAGL1, PNMA1, PRKAR2B, PTGS1, RAB11FIP1, RADX, RCBTB1, REG1A, RPS4Y1,
SAT1, SCGB2A1, SELENOP, SETBP1, SHC1, SKAP2, STXBP1, TIAM1, TMT1A, TPD52L1, TXNRD1

Down-regulated or lower (99):
- LOX (lysyl oxidase)
- SEC22B (SEC22 homolog B, vesicle trafficking protein)
- AQP1 (aquaporin 1 (Colton blood group))
- CSGALNACT1 (chondroitin sulfate N-acetylgalactosaminyltransferase 1)
- MAPKAPK5 (MAPK activated protein kinase 5)
- ACTG2 (actin gamma 2, smooth muscle)
- C1orf116 (chromosome 1 open reading frame 116)
- FABP7 (fatty acid binding protein 7)
- GAP43 (growth associated protein 43)
- CXCL12 (C-X-C motif chemokine ligand 12)
- CXCL10 (C-X-C motif chemokine ligand 10)
- TRBC1 (T cell receptor beta constant 1)
- INHBA (inhibin subunit beta A)
- PLAAT4 (phospholipase A and acyltransferase 4)
- IGHD (immunoglobulin heavy constant delta)
- HLA-F (major histocompatibility complex, class I, F)
- TPM4 (tropomyosin 4)
- CXCL14 (C-X-C motif chemokine ligand 14)
- ANXA1 (annexin A1)
- ACSL1 (acyl-CoA synthetase long chain family member 1)
- CCL2 (C-C motif chemokine ligand 2)
- CXCL9 (C-X-C motif chemokine ligand 9)
- AEBP1 (AE binding protein 1)
- PRSS23 (serine protease 23)
- SLC4A4 (solute carrier family 4 member 4)
- XBP1 (X-box binding protein 1)
- TM4SF1 (transmembrane 4 L six family member 1)
- IGLL3P (immunoglobulin lambda like polypeptide 3, pseudogene)
- ITGA5 (integrin subunit alpha 5)
- TPM1 (tropomyosin 1)
- IFNGR2 (interferon gamma receptor 2)
- STC2 (stanniocalcin 2)
- SERPINA1 (serpin family A member 1)
- JMJD6 (jumonji domain containing 6, arginine demethylase and lysine hydroxylase)
- DOCK10 (dedicator of cytokinesis 10)
- AZGP1 (alpha-2-glycoprotein 1, zinc-binding)
- KRT14 (keratin 14)
- CXCL5 (C-X-C motif chemokine ligand 5)
- LTF (lactotransferrin)
- GSTO1 (glutathione S-transferase omega 1)
- PYCR1 (pyrroline-5-carboxylate reductase 1)
- BCAT1 (branched chain amino acid transaminase 1)
- MOK (MOK protein kinase)
- CXCL11 (C-X-C motif chemokine ligand 11)
- RPL38 (ribosomal protein L38)
- WNT5A (Wnt family member 5A)
- IGLL1 (immunoglobulin lambda like polypeptide 1)
- DPYSL3 (dihydropyrimidinase like 3)
- RASGRP1 (RAS guanyl releasing protein 1)
- GREM1 (gremlin 1, DAN family BMP antagonist)
- IGFBP3 (insulin like growth factor binding protein 3)
- CX3CL1 (C-X3-C motif chemokine ligand 1)
- MICALL1 (MICAL like 1)
- ANPEP (alanyl aminopeptidase, membrane)
- EIF5A (eukaryotic translation initiation factor 5A)
- CBR3 (carbonyl reductase 3)
- C6orf62 (chromosome 6 open reading frame 62)
- CALB1 (calbindin 1)
- PSMB8 (proteasome 20S subunit beta 8)
- HLA-DQA1 (major histocompatibility complex, class II, DQ alpha 1)
- KRT17 (keratin 17)
- CXCL8 (C-X-C motif chemokine ligand 8)
- SFRP1 (secreted frizzled related protein 1)
- SLC1A3 (solute carrier family 1 member 3)
- GBP2 (guanylate binding protein 2)
- PSMB9 (proteasome 20S subunit beta 9)
- SDC4 (syndecan 4)
- P2RX5 (purinergic receptor P2X 5)
- IGL (immunoglobulin lambda locus)
- TACSTD2 (tumor associated calcium signal transducer 2)
- EGF (epidermal growth factor)
- IGHM (immunoglobulin heavy constant mu)
- ALCAM (activated leukocyte cell adhesion molecule)
- RHOBTB3 (Rho related BTB domain containing 3)
- EDN1 (endothelin 1)
- TNFAIP6 (TNF alpha induced protein 6)
- ICAM1 (intercellular adhesion molecule 1)
- RUNX1 (RUNX family transcription factor 1)
- IGLJ3 (immunoglobulin lambda joining 3)
- GBP1 (guanylate binding protein 1)
- IFRD2 (interferon related developmental regulator 2)
- PDE4B (phosphodiesterase 4B)
- CDC42EP3 (CDC42 effector protein 3)
- MAPK13 (mitogen-activated protein kinase 13)
- CYTH1 (cytohesin 1)
- STEAP1 (STEAP family member 1)
- SLC39A8 (solute carrier family 39 member 8)
- FOSL1 (FOS like 1, AP-1 transcription factor subunit)
- MYL9 (myosin light chain 9)
- CRABP2 (cellular retinoic acid binding protein 2)
- RPS11 (ribosomal protein S11)
- S100A2 (S100 calcium binding protein A2)
- CCL8 (C-C motif chemokine ligand 8)
- HNRNPH1 (heterogeneous nuclear ribonucleoprotein H1)
- AUTS2 (activator of transcription and developmental regulator AUTS2)
- SH3YL1 (SH3 and SYLF domain containing 1)
- S100A11 (S100 calcium binding protein A11)
- RCAN1 (regulator of calcineurin 1)
- AK4 (adenylate kinase 4)
